# CPC006 PC3 6H-pf 750-80.0

Organism: Homo sapiens
Source: Enrichr library LINCS L1000 Chem Pert
Set type: genes differentially expressed after treatment with a drug or compound
Resource: https://clue.io/

Up-regulated or higher (61):
CYP51A1, DCAF11, CA14, DBP, CRBN, PTK2B, ERG, NNT, AGO2, HOXB8, CHD3, AAGAB, LMO4, SLC14A2, DICER1, CLEC4A, PGRMC1, CCDC22, PPFIBP2, CEP104, XK, IGHM, ADD3, ELK4, CDC14A,
CASKIN2, ATP2A3, PLCE1, EPOR, APOE, CORT, CEP76, ASRGL1, NALF2, ITFG2, BCL10, FLJ42627, KBTBD11, DSP, RPA2, CDH3, IFT122, CPD, GRB7, IL22RA1, PPIA, C5, CD80, ACAA2, WASHC3,
DMWD, PRPF18, CREB1, C2CD5, ARIH1, NPHP4, PAX4, CACYBP, ADH5, CCKAR, GNA11

Down-regulated or lower (32):
- MYO1F (myosin IF)
- CASP6 (caspase 6)
- DPYD (dihydropyrimidine dehydrogenase)
- COL4A1 (collagen type IV alpha 1 chain)
- CAPNS1 (calpain small subunit 1)
- MELK (maternal embryonic leucine zipper kinase)
- ADAM17 (ADAM metallopeptidase domain 17)
- CLN5 (CLN5 lysosomal BMP synthase)
- SLC25A16 (solute carrier family 25 member 16)
- CTRB2 (chymotrypsinogen B2)
- LHCGR (luteinizing hormone/choriogonadotropin receptor)
- ATRX (ATRX chromatin remodeler)
- PPWD1 (peptidylprolyl isomerase domain and WD repeat containing 1)
- ITGB5 (integrin subunit beta 5)
- FXYD5 (FXYD domain containing ion transport regulator 5)
- GP2 (glycoprotein 2)
- ARL4C (ARF like GTPase 4C)
- ITM2B (integral membrane protein 2B)
- MTERF3 (mitochondrial transcription termination factor 3)
- ADAMTS2 (ADAM metallopeptidase with thrombospondin type 1 motif 2)
- AMZ2 (archaelysin family metallopeptidase 2)
- ITIH4 (inter-alpha-trypsin inhibitor heavy chain 4)
- FBXW4P1 (F-box and WD repeat domain containing 4 pseudogene 1)
- EN1 (engrailed homeobox 1)
- BCAT2 (branched chain amino acid transaminase 2)
- P4HA2 (prolyl 4-hydroxylase subunit alpha 2)
- ARHGAP35 (Rho GTPase activating protein 35)
- AKR1C1 (aldo-keto reductase family 1 member C1)
- HADHA (hydroxyacyl-CoA dehydrogenase trifunctional multienzyme complex subunit alpha)
- FGA (fibrinogen alpha chain)
- PRL (prolactin)
- AK2 (adenylate kinase 2)
